CPC010 MCF7 6H-BRD-A37735495-10.0
Homo sapiens, Enrichr library LINCS L1000 Chem Pert

Set type: genes differentially expressed after treatment with a drug or compound
Resource: https://clue.io/

Up-regulated or higher (52):
ABCA1, ADH5, AGRN, ALDOB, AMZ2, ANAPC5, ANXA2P1, ANXA2P2, ASB4, ASRGL1, ATG3, ATP11A, ATP6V1E1, CASP6, CCL25, CDHR1, CDK10, CHMP1B, CLDN7, CLTB, CNPY2, DTL, ELL, ERLIN1, ESR1,
FAM234B, FBL, GABRB3, GABRP, HNRNPA3, HSPH1, IGHM, JUN, KAT7, KHDRBS3, KIRREL1, LYRM1, MELK, MYO1F, OR10J1, OR2W1, PKLR, PRL, PRY, PTK2B, RAD50, SH3BP5, SIRT3, SNHG20, TBC1D1,
ZC3H7B, ZNF586

Down-regulated or lower (45):
- ABHD6 (abhydrolase domain containing 6, acylglycerol lipase)
- ADD3 (adducin 3)
- ADI1 (acireductone dioxygenase 1)
- ALG8 (ALG8 alpha-1,3-glucosyltransferase)
- ANK1 (ankyrin 1)
- B4GALT7 (beta-1,4-galactosyltransferase 7)
- BEX4 (brain expressed X-linked 4)
- CCDC33 (coiled-coil domain containing 33)
- CCDC40 (coiled-coil domain 40 molecular ruler complex subunit)
- CHIC2 (cysteine rich hydrophobic domain 2)
- CHRNA3 (cholinergic receptor nicotinic alpha 3 subunit)
- CHRNG (cholinergic receptor nicotinic gamma subunit)
- COMMD8 (COMM domain containing 8)
- COMT (catechol-O-methyltransferase)
- CYLD (CYLD lysine 63 deubiquitinase)
- DCP1A (decapping mRNA 1A)
- DNAJB1 (DnaJ heat shock protein family (Hsp40) member B1)
- DSG2 (desmoglein 2)
- DUT (deoxyuridine triphosphatase)
- FAT1 (FAT atypical cadherin 1)
- FBXO21 (F-box protein 21)
- GOLGB1 (golgin B1)
- GOLT1B (golgi transport 1B)
- HAUS7 (HAUS augmin like complex subunit 7)
- HLTF (helicase like transcription factor)
- HOXB8 (homeobox B8)
- HRH3 (histamine receptor H3)
- HUS1 (HUS1 checkpoint clamp component)
- IKBKE (inhibitor of nuclear factor kappa B kinase subunit epsilon)
- IRF5 (interferon regulatory factor 5)
- ITGB4 (integrin subunit beta 4)
- KEAP1 (kelch like ECH associated protein 1)
- MLEC (malectin)
- NALF2 (NALCN channel auxiliary factor 2)
- NMT1 (N-myristoyltransferase 1)
- NPAS2 (neuronal PAS domain protein 2)
- NRXN1 (neurexin 1)
- OPLAH (5-oxoprolinase, ATP-hydrolysing)
- PSMB10 (proteasome 20S subunit beta 10)
- PTMA (prothymosin alpha)
- SPAG7 (sperm associated antigen 7)
- SYNRG (synergin gamma)
- TAF6 (TATA-box binding protein associated factor 6)
- TUBB6 (tubulin beta 6 class V)
- XK (X-linked Kx blood group antigen, Kell and VPS13A binding protein)
